CPC003 PC3 24H-sr 59230a hydrochloride-10.0
Homo sapiens, Enrichr library LINCS L1000 Chem Pert

Set type: genes differentially expressed after treatment with a drug or compound
Resource: https://clue.io/

Up-regulated or higher (7):
CACYBP PPFIBP1 MTERF3 FZD1 DNAJC6 EDA C11orf71

Down-regulated or lower (12):
CASKIN2, CCND1, CLN3, CUL9, GRN, IGFALS, LYRM1, MISP, PAFAH1B1, PHGDH, RB1, SPAG7
